Gene set: CPC019 MCF7 6H-BRD-K99502566-10.0
Species: Homo sapiens
Database: Enrichr library LINCS L1000 Chem Pert
Set type: genes differentially expressed after treatment with a drug or compound
Resource: https://clue.io/

Up-regulated or higher (45):
- FSHB (follicle stimulating hormone subunit beta)
- TRPM3 (transient receptor potential cation channel subfamily M member 3)
- IFT81 (intraflagellar transport 81)
- ADCYAP1 (adenylate cyclase activating polypeptide 1)
- ABCC6 (ATP binding cassette subfamily C member 6)
- CDC20 (cell division cycle 20)
- CFH (complement factor H)
- CARMIL1 (capping protein regulator and myosin 1 linker 1)
- IPO9 (importin 9)
- PRPF4 (pre-mRNA splicing tri-snRNP complex factor PRPF4)
- BRD3OS (BRD3 opposite strand)
- CCL2 (C-C motif chemokine ligand 2)
- DICER1 (dicer 1, ribonuclease III)
- DPM2 (dolichyl-phosphate mannosyltransferase subunit 2, regulatory)
- AGO2 (argonaute RISC catalytic component 2)
- MTCL1 (microtubule crosslinking factor 1)
- CENPC (centromere protein C)
- ITGA7 (integrin subunit alpha 7)
- IGFBP1 (insulin like growth factor binding protein 1)
- PTK2B (protein tyrosine kinase 2 beta)
- GATA2 (GATA binding protein 2)
- NUP62 (nucleoporin 62)
- CEP85 (centrosomal protein 85)
- ATP6V0C (ATPase H+ transporting V0 subunit c)
- COPZ2 (coat protein complex I subunit zeta 2)
- ADSL (adenylosuccinate lyase)
- GLRX (glutaredoxin)
- AURKA (aurora kinase A)
- CEP104 (centrosomal protein 104)
- CLCNKB (chloride voltage-gated channel Kb)
- CLDN7 (claudin 7)
- PKIG (cAMP-dependent protein kinase inhibitor gamma)
- ADCY9 (adenylate cyclase 9)
- ALG8 (ALG8 alpha-1,3-glucosyltransferase)
- EPM2A (EPM2A glucan phosphatase, laforin)
- ADH5 (alcohol dehydrogenase 5 (class III), chi polypeptide)
- IL6ST (interleukin 6 cytokine family signal transducer)
- ABI2 (abl interactor 2)
- PSD4 (pleckstrin and Sec7 domain containing 4)
- DMWD (DM1 locus, WD repeat containing)
- PIGH (phosphatidylinositol glycan anchor biosynthesis class H)
- ANGPT2 (angiopoietin 2)
- CHL1 (cell adhesion molecule L1 like)
- SYNE2 (spectrin repeat containing nuclear envelope protein 2)
- MPC2 (mitochondrial pyruvate carrier 2)

Down-regulated or lower (36):
ABHD2, ALX3, ASXL2, ATP2B2, CBLB, CDC14A, CDT1, CTBS, DICER1, GJB5, HNRNPH2, HUS1, JPT2, LPGAT1, MBNL1, NPEPL1, NQO2, PKLR, PRX, QTGAL, REEP4, RIMS2, RNASEH2A, RPA1, RREB1,
SERPINB13, SPDL1, SPINK2, SRC, TOR1AIP1, VIPAS39, ZNF783, ZNF79, ZNHIT2, ZNHIT3, ZNHIT6
